Organism: Homo sapiens
Source: Harmonizome dataset LINCS L1000 CMAP CRISPR Knockout Consensus Signatures
Set type: gene perturbation
Association: gene-gene associations by differential expression of gene A following perturbation of gene B
Measurement: gene expression by L1000 assay

Increased expression (249):
KRT7, DSP, NEAT1, KRT18, ACKR3, MTCL1, CXCL9, MAGEA3, HMOX1, GOLGA8A, PERP, ADM, PNN, CA2, MGLL, INSR, MET, FNDC3B, SH3BP4, ASPH, CASP2, PLAAT3, HSD17B2, DOCK9, HOOK2,
KCNJ15, DST, PLOD2, LOXL2, MYOF, SPATS2L, EIF2S3, KLF6, GAPDH, OGT, INHBB, PLPP2, KRT8, PLS3, TNS3, APOLD1, ACADVL, RND3, PILRB, COQ8A, CHST2, MAGEA12, PLCB4, ACTN4, MCM2,
XIC, COL15A1, ANO10, IMPA2, ETS2, DMXL2, CTSZ, KANK1, PLK2, JUP, PFKFB3, FAM13A, PFKP, TNFRSF10B, GAB2, RBM47, TAP1, SLC20A1, CLTB, RTL8C, AKR1C2, CTSA, TENT5A, FHL2, DHRS2,
SERPINB2, MTA1, ACSL1, KLF5, TSC22D2, ADAM10, EPB41L4B, MAGEA1, PLXNB2, STC1, MYCBP2, ENPP2, AMDHD2, SLC31A2, TCTA, TRAK1, NKTR, GABRE, LAMB1, PSCA, MVP, BSG, PRSS23, MKNK2, FZD5,
LRRFIP1, EZR, TRIM22, IGF2R, NBPF10, NAV2, PLXNC1, SFRP1, KRT17, TYMP, TIMM13, SPRR3, GNG11, SNRNP70, FNBP4, STAT1, NPIPA1, MIR22HG, HSP90AA1, EPS8L2, SLC38A1, PPL, DTX4, AUTS2, PNISR,
HSPB8, FADS3, DNAJA1, EPB41L3, RSRC2, RSRP1, ID1, CD55, RPS6KA5, PINK1, CRISPLD2, BRD4, CTSB, TFRC, MITF, PKD1P1, RALGDS, FAM50A, R3HDM4, HEBP2, DENND5A, ZFC3H1, BAG3, HSPA6, IRS1,
KCNJ2, SYNGR3, ZNF91, LAMB3, ABHD5, AKAP9, COL4A2, UBR5, TNFRSF21, BMP2, CCR7, MAN2A1, ZYX, AIM2, CBX6, EIF6, CDKN1A, TXN, LYST, ADAMTS1, FYN, MGAT4B, L1CAM, PLCE1, ALDOA,
GALNT2, PPFIBP2, MFSD1, GADD45A, CASP7, RHBDF1, FBN2, PEG10, SPATA20, EPHX1, ZNF586, C21orf91, TOX3, SDC4, TSC2, CXCL10, RBM25, TNFRSF12A, OXSR1, ASAP1, KRT23, DDR2, TCERG1, AREG, CXADR,
CDIPT, BTAF1, MID1, DLG1, DUSP5, RALB, EEF2, ANKRD12, LARP1, ANKRD28, CDK5RAP3, IGSF3, STX1A, POLG2, NNT, CARD10, KRT14, CLU, CTSV, POLR2E, TP53BP2, PI4KA, SGK1, MICALL1, OPHN1,
DKK1, PLIN1, HNRNPDL, WSB1, AP3D1, SPINK1, SEC14L1, ACTB, RIPK4, AKAP17A, RBPMS, GOLGB1, NPC1, CDA, AKR1C1, AFF1, SDC2, RRBP1, TLN2, BCL3, LIMCH1, CTSL, CTNND1, SF3B1

Decreased expression (249):
LCN2, ARID4A, CASP10, COG2, HBB, WT1, SRGN, RNASE1, FRZB, IKBKE, OLFM4, SLC44A4, IGFBP2, MSLN, CHI3L1, C7, MMP7, TPSAB1, TSPAN7, RARRES1, CEP15, NSL1, RNF144A, CPVL, CYP1B1,
RNASE6, TMSB15A, PDZK1IP1, SPON1, TCF21, AGTR1, ALDH1A2, PDLIM3, MYB, FAM171A1, CD48, TMEM231, DACH1, CDKN2C, NFATC3, ALOX5AP, SCGB1A1, CXCL8, LGALS1, POLE2, DYRK4, LGALS13, CXCL1, RPS4Y1, CCL20,
ALOX5, CXCL6, RLIG1, GREB1, DNMT3A, ARHGDIB, CD300A, ENC1, CHRDL1, CD52, MLF1, PRG2, DLK1, NTRK2, CCNB2, TRIM14, PCSK1N, NIPSNAP2, PSPH, PLAT, PPA2, DHX40, SALL2, THYN1, EFHC2,
TSNAX, SCRG1, LST1, DNAJC12, TSPYL5, PITX3, MAP2K5, TCN1, FCGBP, CNIH1, AQP1, ICAM2, TUBA1A, LACTB2, CD69, PTGDS, VWA5A, SRPX, ST6GALNAC5, FXYD6, LTF, FAR2, SFRP4, FBLN5, RAD51,
CYBRD1, CHI3L2, PLN, IMPACT, LTB, RPA3, CETN2, CPA3, ACTL6A, SPAG16, CD1E, ADH1B, USP7, TMEM100, DPYSL2, PUF60, APOD, PRUNE2, C3, NPY, AKR7A2, NES, NCAM1, FCGR2B, KRCC1,
HAUS4, GIMAP6, GNG4, GPN1, SPARCL1, GLOD4, HOPX, MSMB, AMH, TMEM14B, HS3ST2, CDC42EP3, C1orf54, PPP3CB, TARP, IFT46, ARMCX1, DMAC2L, TPPP3, INAVA, AQP4, SLC35A3, CYP51A1, OTULINL, DCXR,
PRKACB, WFDC2, PYROXD1, MYH11, ACP5, CRYM, AQP3, TIMM9, GLB1L2, ADAT1, SLC39A8, ECI2, BIRC5, MGP, MREG, PTPRZ1, IFITM2, TCTN1, PRKCA, PPP2R3C, SERPINE2, TAGLN, ELOVL6, MDK, AAGAB,
SPA17, SV2A, METRN, NPTX2, CCNB1IP1, DEFA4, RAPGEF5, ELANE, LSM2, LAPTM5, PMP2, ALCAM, CLGN, YEATS4, CYBA, MAOB, PRPF4, LAPTM4B, ITM2A, TAL1, RPA2, ZBTB20, CYP27A1, PRIM1, DNPH1,
ITGAE, BNIP3L, CYP4B1, TNFSF10, ATRAID, NFE2L2, SCG5, NDUFA9, KIF15, CFI, DNALI1, NUDT11, OGN, FMO5, CRABP1, NME5, DHCR24, GYPC, ASCL1, RAD51AP1, COX7A1, CTSS, EMILIN1, NIBAN1, MYCN,
AGA, DCN, PRELP, UBE2N, SCN3A, IL27RA, G3BP2, SNCAIP, RNASEH2B, DBF4, PNMA2, ADO, NUP37, GPR65, NFKBIE, CLCA1, DNAJC9, TCEAL1, DLEU1, TXNDC9, FOXJ1, VCAM1, DPYSL3, A2M

Gene set: MMP19
matrix metallopeptidase 19. This gene encodes a member of a family of proteins that are involved in the breakdown of extracellular matrix in normal physiological processes, such as embryonic development, reproduction, and tissue remodeling, as well as in disease processes, such as arthritis and metastasis. The encoded protein is secreted as an inactive proprotein, which is activated upon cleavage by extracellular proteases. Alternative splicing results in multiple transcript variants for this gene. [provided by RefSeq, Jan 2013] (NCBI Entrez Gene Database, 4327)
Link: https://ncbi.nlm.nih.gov/gene/4327
